Organism: Homo sapiens
Source: Harmonizome dataset CM4AI KOLF21J CRISPRi Gene Perturbation Atlas
Set type: gene perturbation
Association: gene-gene perturbation associations by differential expression of gene A following perturbation of gene B
Measurement: gene expression by RNA-seq

Increased expression (233):
PCDHB9 SIGLEC7 SCNN1G ADH1A ASPA MID1 BRINP2 UBE2U POSTN RGL4 C9orf43 PAX3 GJB1 PRODH2 CYLC1 HORMAD2 OSGIN2 MASP2 TM4SF20 SGPP2 FCGBP EPB42 TDRD7 TNS4 LCN10
OXT IL2RB ADH6 TRPC5OS LGALS9 SP6 ETV7 LDHC STK31 SPCS2 CRYGS MUC22 KRT86 OXCT2 PAEP CD68 ZNF222 PLN DLL4 LONRF2 HEPHL1 RNF39 PCDHGC4 F5 DUSP8
TMEM236 LDHAL6A ANXA13 FCGR2B TSPAN1 TNFRSF14 TRIM60 LEKR1 TBC1D9 GLP2R NPIPB7 STARD6 OOSP1 ABHD15 ZFP2 PIWIL4 CCDC121 FAM186B SLC22A8 ZBTB16 TSPAN8 ACTL8 DNAJC5G CARD18 NPAP1
FOXC2 MS4A4A LIPH SERPINA10 CELF3 CD1D PARP3 GC COL4A4 TMEM229A IZUMO1 RLBP1 RS1 FPR2 SCARA5 WEE2 TSSK3 SIX3 PTGES SLC22A7 SV2B AGA-DT HCK IRF2-DT CLEC18C
SLC28A2 P2RX3 EGR3 THSD8 ITGA11 CCDC27 IRGM HSD17B8 SLCO2A1 CRYBB3 CD8B2 ZNF547 C17orf113 PRRT1B SLC47A1 AKNAD1 TAF7L KCNV1 MESP1 ITGB3 LAMB3 PCSK1 LMX1B C10orf105 SPMIP9
C22orf31 CATSPERT LRRC28 HLA-DQB2 FAIM2 SMIM32 IGIP RIPPLY2 GSTA1 IP6K3 INCA1 ATP10B UBXN10 HSD11B1 GPHA2 C4orf36 RAD9B NWD2 SPACDR DUSP29 CDCP2 C17orf78 TMEM215 AHSG XCR1
TTC36 MAGEA12 KIF19 PSAT1 IRX1 MACROH2A1 BTBD18 GARS1 SPACA9 OR5A1 WFDC13 R3HDML PRG2 CLEC2L ANKRD2 JHY LCP2 ALAS2 PCDHGB4 ACOX2 KRTAP5-11 GAGE10 TCEA3 OXGR1 EDN3
CERKL CTXND1 H4C12 MYMK CBFA2T3 CHRM4 MT1M SLITRK1 ADGRF1 FAM25A OR1B1 HSF4 GPR12 PDCL3 ACBD5 TPO KLF5 NOS3 SLC35D1 PHB1 TBC1D4 AKR1E2 PQBP1 PLPP6 POLR1C
DCAF13 DESI2 H4C2 LHFPL5 PKD1L1 FLNC LRRC75A FBXO11 ADAP2 MORF4L2 DUSP6 ALDH2 C1orf53 C9orf78 SERP2 MAPK6 DNAJC16 VEGFA EYS LRIF1 EEF2K RBM10 LSM3 HERC3 NFATC1
FERMT1 INO80C MAD1L1 RETREG2 CMTM4 SLC9D1 CCND2 PPIL3

Decreased expression (101):
LRRC37A, XPO5, ALG10, FRMPD2, FGF23, PDGFRB, ZMYND12, TNFSF13B, IDO2, FAM178B, C16orf54, PVALB, PRSS27, CNFN, C2orf80, TPM1, SUSD5, SHD, TRIL, PPP1R1B, PCDHB3, AP5S1, ULBP3, LRRC8C-DT, RHCE,
NAA80, CFAP141, SLC38A8, TMEM253, HLA-G, ACP7, DYNLT5, GALNTL6, CA9, NREP, TTYH2, S1PR1, HDAC11, LYG2, EXOC3L1, FAM133A, XKR7, TMPRSS5, CERT1, USP38, TRIAP1, SHANK1, NAPB, RAD23B, KMT2E,
DSCAML1, PTCH2, KCNIP2, INPP1, RALYL, BRD4, ARMCX5, USP47, NEK5, NPAS1, JARID2, ATAD3C, SEC14L6, MARCHF5, STXBP5, AKAP13, CNOT3, ZSWIM1, ARHGEF4, NKAIN2, ABRAXAS2, ZNF468, CDH7, RILP, PRKD1,
ARHGAP45, HPN, GCNT1, PDE2A, SYNPR, CCDC24, TMEM150A, ATAD2, MRTFA, SUSD3, CRYGD, RBFOX3, PAN3, CFAP69, MAP2K6, COL4A2, CPOX, FBXO45, RBM11, NAPA, KMT5C, ROR2, XKR8, VRK2, CASP10,
CCDC102A

Gene list: RECQL
RecQ helicase-like. The protein encoded by this gene is a member of the RecQ DNA helicase family. DNA helicases are enzymes involved in various types of DNA repair, including mismatch repair, nucleotide excision repair and direct repair. Some members of this family are associated with genetic disorders with predisposition to malignancy and chromosomal instability. The biological function of this helicase has not yet been determined. Two alternatively spliced transcripts, which encode the same isoform but differ in their 5' and 3' UTRs, have been described. [provided by RefSeq, Jul 2008] (NCBI Entrez Gene Database, 5965)
